Organism: Mus musculus
Source: Enrichr library RNAseq Automatic GEO Signatures Mouse
Set type: genes differentially expressed between conditions of a GEO RNA-seq study

Up-regulated or higher (250):
Gm11185, Hdac6, Micu1, Ywhaz, Eftud2, Morn2, Acox1, Abcb8, Pfkl, Camkmt, Gm17068, Arrdc3, Appl2, Washc5, Lrp5, Vwa8, Nt5m, Mdm2, Esr2, Acp3, Rptor, Endov, Dph6, Ldlrad4, Pdia4,
Gprc5a, Parvb, Net1, Plin3, Pnpla6, Frrs1, Wdr36, 9430015G10Rik, Gmeb1, Nme4, Areg, Pdgfa, Gnb1, Lrrc8b, Ints11, Prps1, Cadm1, Pdss2, Hnrnpa1, Trap1, Mcfd2, Atg14, Plau, Dync2i2, Fbxo32,
Aldh2, Fgd6, Cdc50c, Dhcr7, Rep15, Klf10, Hspb7, Hsd3b7, Cd44, Lap3, Adat2, 4930503L19Rik, Cdk18, Arhgap22, Chrna1, Fbxo8, Hip1, Dusp18, Gm4735, Tmcc3, Itga6, Usp19, Azin1, Synj2, Rasa4,
Alg14, Aplp2, Ctsl, Abcd4, H1f2, Micall2, Tkfc, H2ac19, Bcas3, Stt3a, Alox8, Chst7, 4921536K21Rik, Dusp14, Slc39a10, Cntd1, Mamld1, Gm37486, Pgm1, Bloc1s6, Trim6, Dagla, Plxdc1, Kat7, Plk2,
Ccdc181, Glyat, Cttnbp2nl, Odc1, Sdc4, Poldip2, Snd1, Cers2, Dtx2, Zfand2a, Mfn2, Pigg, Ascc2, Mthfd2l, Hk1, Fggy, Usp14, Ywhae, Pafah2, Zfhx3, Dlg1, Mindy1, Zfp941, Ubc, Tubgcp2,
Coq4, Ulbp1, Usp5, Pgk1, Impact, Eps8, Gm8818, Trpm3, St13, Hyou1, Gm5855, Cdc25c, H2ac25, Prcc, Pkp4, Tpi1, Fndc3a, Canx, Pola1, H2bc6, Lztr1, Rrh, Ptcra, Nup210l, Fdxacb1,
G6pc3, Anxa11, Klf6, Fchsd1, Glb1, Atrip, Ccdc163, Sgk1, Hs1bp3, Gm11953, H2bc4, H3f3b, Bcap31, Acp6, Lrrc74b, Plekhn1, Nudt9, Prelid2, Slc25a17, Gm2308, Wbp2, Gm38393, Pyroxd2, Ifitm10, RP23-145I16.3,
H2bc22, Plk3, Syne3, Vamp3, Gm4335, Gm6946, Rtkn2, Sestd1, Cd9, Anln, Osbpl1a, Atp6v1e1, Stac2, Ccdc39, Gm5879, Vdac1, Eif2s3x, Wwc1, Ppp2r1a, H2bc24, Gm10231, Drc3, Antxr2, Pold4, Dusp6,
Lpin1, Dlst, Cfap410, Acox2, Map4, Drg2, Adissp, Retsat, Gm8864, Exoc4, Map2k3, Ddx11, Bphl, Sdcbp2, Ralyl, Dars1, Psmd1, Uba1, Sh3bgrl2, Slc67a2, Cenpt, Nup205, Zfp972, Cep89, Prmt6,
Bhlhe40, Tanc2, Slc25a30, Myrf, Wee1, Pdcd6, Dtl, Trappc4, Gm12070, Prune1, Slc2a1, Nme7, Dusp5, Erlin2, Ahcy, Nedd4l, Rpl27rt, Ddias, Tcp1, Plin2, Slc37a4, Etv1, Tmbim1, Atpaf2, Stard6

Down-regulated or lower (250):
4930431P19Rik, Actr5, Add3, Ap1s3, Arfrp1, Arglu1, Arid4a, Arl6ip6, Arrdc2, Baz1a, Baz1b, BC068281, Bcl11b, Bdp1, Bfar, Brwd3, C130074G19Rik, Cables2, Calcrl, Calhm2, Camk4, Casp8ap2, Ccdc25, Ccnd3, Cdan1,
Cdc37l1, Cfap97, Cggbp1, Chac2, Cnot4, Cog8, Cpap, Creb1, Ctcf, Cyb5a, Dcp2, Dguok, Dhx16, Dicer1, Dido1, Eeig1, Eif2ak3, Eme2, Exo5, Extl1, Fastkd5, Fbrs, Fbxl14, Fbxl6, Fbxo28,
Fbxo45, Fbxo46, Fem1a, Fiz1, Fnta, Gabpb2, Gimap1, Gimap5, Gm10643, GM10721, Gm12250, Gm15807, Gm21244, Gm28557, Gm28906, Gm42878, Gm4631, Gm4841, Gm5518, Gng7, Gpld1, Gpr37, Grap, Gtf2e1, Gvin2,
H2-Q6, Haspin, Hdhd5, Heatr3, Herpud1, Hexim1, Hmbox1, Hmgxb4, Hp, Hpse, Hyi, Ier5, Ifi203, Ifi47, Ifit1, Igtp, Impdh2-ps, Inafm1, Inpp5e, Ints6, Invs, Irgm1, Irgm2, Kat6a, Kdm8,
Kin, Letm1, Lipt2, Luc7l3, Lysmd3, Map7d3, MARC2, Mars2, Mdp1, Me3, Mis12, Mitd1, Mlycd, Mndal, Mob3c, Mrgbp, Mrm2, Msl1, Nmi, Naa30, Ndnf, Ngfr, Nhsl2, Nkapl, Nmb,
Nsd1, Ntaq1, Nufip2, Nup35, Nxf2, Nxt1, Oasl2, Ocel1, Or2v1, Or51ab3, Parp11, Parp14, Parp9, Pdcd7, Pde12, Penk, Pigm, Pip4k2b, Plac8, Plekhg1, Polb, Pop1, Ppcs, Ppil4, Ppp1cc,
Ppp4r3a, Prdm11, Prpf38b, Prpf4b, Pspc1, Ptges2, Pus7l, Rbm12b1, Rbm12b2, Rbm27, Retreg3, Ripk1, Rnf170, Rnf215, Rock1, Rps15a-ps3, Rsrc2, Rsrp1, Rtf1, Rtp4, Sdhaf1, Senp7, Sertad3, Setd5, Sfpq,
Sh2d3c, Shpk, Sipa1, Slc25a32, Slc30a5, Slc35e1, Nat2, Slfn5, Smarcad1, Snip1, Socs4, Spr-ps1, Srsf1, Stat2, Suv39h2, Swt1, Syncrip, Taf10, Taf1c, Taf3, Taok2, Tbp, Tceanc2, Tgtp1, Tgtp2,
Tmem186, Tmem62, Top1, Trappc8, Trim12c, Trim21, Trim27, Trim30d, Trim44, Trim5, Trp53rka, Trp53rkb, Tspyl4, Ttf1, Tyw2, Ube2l6, Ubxn2a, Ubxn2b, Wdr20, Wdr44, Wdr5b, Wdr82, Xbp1, Zbed4, Zbp1,
Zbtb1, Zbtb33, Zbtb7a, Zbtb8a, Zc3h18, Zfp1006, Zfp101, Zfp160, Zfp217, Zfp276, Zfp329, Zfp40, Zfp456, Zfp513, Zfp54, Zfp638, Zfp672, Zfp68, Zfp746, Zfp780b, Zfp830, Zfp874b, Zfp961, Zkscan3, Zscan21

Gene list: Ectopic Osx Affect Growth GSE143586 1
Study: GSE143586
